Set: BRD-K99847716
Species: Homo sapiens
Database: Harmonizome dataset LINCS L1000 CMAP Chemical Perturbation Consensus Signatures
Set type: small molecule perturbation
Association: gene-small molecule associations by differential expression of gene following small molecule perturbation
Measurement: gene expression by L1000 assay

Increased expression (246):
RPS23, RPS18, RPL7A, RPS15, CDC37L1, MBTPS1, RPL23A, EEIG1, USP6NL, HECA, RPS10, RPL41, CAB39, ATF7IP2, CYB5R2, ENPP2, CEP55, DDX24, RASAL2, SYNE2, TREML2, MAD2L1BP, GCC1, B4GALT4, SYT5,
DENND1B, RPLP0, SLC33A1, ELOA, ISOC1, SLC9A6, DLL3, ATXN7L3B, RNF38, TNFAIP1, RPL21, BEX1, HIVEP1, PRG4, NAP1L3, SYK, GALR2, PAIP2B, CDK5R1, SLC19A2, MAOB, BTD, SEC63, CENPO, PRDM4,
TMEM164, TRPM4, TPR, STX2, ROPN1B, AHCTF1, NCAPG, CPA1, STK38, BTAF1, FAM168B, CENPC, SPAG5, F3, PLCL2, RIOK2, LANCL2, QKI, ERC2, FBP1, ITPKB, STX12, ATAT1, CRELD2, MARF1,
MEF2A, TOR1AIP1, TRAPPC10, ARK2N, LILRB5, RPS4X, BNIP2, KIF23, WDR37, DCP2, KIAA0232, CENPI, KDM3A, MTNAP1, PLXNA3, SHTN1, TMEM59, KDM2A, CYTH1, SOX3, GTF3C4, DPF1, GDPD2, CCNJ, PIGA,
BST1, KLHL7, SERINC1, GSTA1, KHDC4, DONSON, ORC1, SOX5, ING1, BRAP, TAB2, OGA, RPL31, GREB1, KLHL36, SLC7A2, DTX3, ZC3H14, APC, EFNA1, TTC3, WDR47, NAALAD2, MYL7, NELL2,
AOC2, LMO1, NPTXR, TRIM27, SFT2D2, MYO1D, SLC6A2, DHX29, SLC18A3, ERO1B, RPS14, SSTR2, NAPG, TAX1BP1, SMARCC1, ZNF106, SLC25A28, GRB10, CD4, CES1, TMEM127, FASTKD5, ARSB, TBC1D15, MLNR,
YTHDC1, MTMR4, ZBTB14, CYRIA, KHSRP, BAG4, HSPB8, MSL3, TFRC, PCDHA9, TNNI3, ULK1, MORF4L2, IQGAP1, UBAP1, VPS26C, MPC1, GCC2, EXO1, MAN1A2, HAUS6, CEBPG, MYH1, ZBTB39, AP3B1,
HAND2, CEP97, PTPN21, PURG, NIN, CX3CL1, MARCO, EZH2, WDR48, CPT2, BCL2L11, CEMIP2, ELANE, TDP1, CA3, SLC18A2, MYH7, NRBF2, GFRA2, RPL39, CCDC93, EFCAB11, ENTPD7, MBIP, MARK3,
PPP4R3B, KDM7A, CDV3, BRINP3, RAB21, SLCO5A1, RFC1, ZBTB7C, CLPS, NAB2, PGAP1, MICB, ORM1, PLAG1, B9D2, CDC5L, SDF2, SAYSD1, FAM20B, APLP1, COL2A1, RPL32, PLTP, SHOC2, SUMO1,
LRRC2, EPM2A, RPLP1, ACACB, RPS15A, WIF1, SRP14, RPL9, SEL1L, HERPUD1, RBM34, COX4I1, MT1M, ICAM5, ALDH4A1, RANBP2, PDIA5, GPR173, TBCC, ATP6V0D1, TSPYL4

Decreased expression (298):
MMP27, NME1, ZBTB44, FAM76A, LINC00652, PYCARD, SLC25A6, GRM6, CTDSPL, HMBS, H2AX, MRPL12, TCP10L, IFNA10, REXO2, KLHL29, ZIC4, TRPM2, WSCD2, ASIC1, SCN10A, BCS1L, LATS1, SDC1, TRPC3,
SH2D3C, TAS2R4, PGLYRP4, TRMT112, CD244, ANXA2, CNGB3, CACNB4, DPAGT1, VPS11, ACKR4, OGFOD3, IFNA4, CCDC30, WSB1, ATG10, EMID1, CPNE1, PGLS, CUL5, GYPC, DCHS2, TBC1D29P, LGALS13, PYCR1,
KCNA5, SPTLC3, INCENP, POMGNT1, SNRPE, RIC8A, NPY6RP, GUCY1A1, MRPS34, PTDSS2, PROCR, PLXDC1, IGFBP7, TSPAN9, ULBP1, LINC00339, NDUFS8, FLRT3, SNRPF, HTR1F, ITGAX, GSS, SOX12, LDHB, KDM5D,
COPS6, ITGA4, AASDHPPT, NRIP2, XAF1, OR52A1, C11orf21, CARS2, ZKSCAN7, SLC12A7, DMAC2, CDK2AP1, GATB, IFT46, NAA15, TECTA, LGALS1, MRPL17, KRR1, MID2, ATP5MC2, MYF5, CHD2, OR7C2, GSTCD,
TRIM31, HCFC1R1, TFDP3, PSG1, FAM66D, FAM86C1P, ATIC, HECW1, STOML2, TNS2, METTL5, SLC5A7, TAS2R14, PKP4, COPS7B, LAMA4, OLA1, SLC28A1, CA1, C1orf105, MYG1, RNLS, DAB1, COA4, KCNJ3,
CYC1, FOXN3-AS2, RGS5, GVINP1, PPM1F, GRM1, GALNT14, CNOT7, FBXW10B, OXLD1, IL2RB, COA3, CST1, PAX2, DIPK2B, ARPC1B, TMEM212, FZD4, EOLA2-DT, ZFP2, TAF10, TGFB1I1, PAX8, COX10, NHP2,
OGG1, CTDSP1, FHL2, SLC35F2, ZNF22, ANXA2P2, PLA2G3, KCNC3, PTPN12, NYNRIN, CHST12, SPN, MPG, SNUPN, PCDH12, CCND2, DNAJA3, PDE6B, S100A11, SCD5, RSRC1, EVC, LINC00588, SARS2, DYNC2I1,
NMT2, LDLRAD4, OR7C1, FOXP3, WRNIP1, FGF20, KCNJ1, RASGRP1, IKZF4, SIPA1, ARAP1, BMP4, TP53, IRAK3, TMEM223, GML, BICC1, PTK6, NTS, INPP5D, ADGRF5, THAP4, USP9Y, SLC2A4RG, NABP2,
KCNJ2, MRTO4, ATF6B, AGMAT, MPZL2, ASPSCR1, LOC100130331, GMPR2, BANF1, MRPL23, GRM4, OPHN1, ZNF702P, RAB38, UNC5C, TLX1, PHC3, CCR8, TM7SF3, PPP4R1, FCAR, TAF1D, ZNF783, CYP2U1, PFN1,
FOXI1, GGA3, RARB, NUP210, TTC22, OR7E24, PKD1L1-AS1, F2RL3, UQCC1, CCDC102B, IFNA7, SFN, UROD, APRT, WDR74, GIMAP6, CHCHD3, TMEM204, EFR3B, TBX6, STAMBP, AKR1B1, CDH7, CRLF2, RIPPLY3,
DUS1L, TMEM63A, ADGRA2, PSMB4, RBCK1, GNL3L, FAM193B, CNTFR, ZMYND8, SLC34A2, GRM8, RBPMS, SIX1, KLHL28, NTF3, GPX1, HEMK2, FXN, EFNA5, CSN3, TYMS, PFAS, RELN, ZFP64, LMAN1L,
KIF25, MRPL9, CDC14B, TRIM10, LRRC37A4P, MRPS27, CAVIN3, CD96, MRPL3, RAB8A, MRPS15, ST6GALNAC2, CD93, TUBB6, RPS17, CENPX, ARMC9, FBL, FMO2, LAMC1, GPS1, ARHGEF10, MMACHC
